Compound: loperamide
Species: Homo sapiens
Database: DSigDB
Evidence: expression signature from Connectivity Map microarrays

Down in MCF7 cells (1):
- PTPRO (protein tyrosine phosphatase receptor type O)

Up in MCF7 cells (22):
MAFF PPP1R15A SLC7A11 SQLE CHAC1 MVD GDF15 TRIB3 IFIT1 INSIG1 LPIN1 OASL DDIT4 BHLHE40 MSMO1 VEGFA KLHL24 DDIT3 CCNG2 EGR1 HMGCS1 ATF3

Up in PC3 cells (17):
- ATXN1 (ataxin 1)
- CCNG2 (cyclin G2)
- CHAC1 (ChaC glutathione specific gamma-glutamylcyclotransferase 1)
- DDIT3 (DNA damage inducible transcript 3)
- DDIT4 (DNA damage inducible transcript 4)
- DNAJB9 (DnaJ heat shock protein family (Hsp40) member B9)
- GDF15 (growth differentiation factor 15)
- HERPUD1 (homocysteine inducible ER protein with ubiquitin like domain 1)
- HMOX1 (heme oxygenase 1)
- HSPA5 (heat shock protein family A (Hsp70) member 5)
- INSIG1 (insulin induced gene 1)
- KLHL24 (kelch like family member 24)
- LDLR (low density lipoprotein receptor)
- NUPR1 (nuclear protein 1, transcriptional regulator)
- SLC7A11 (solute carrier family 7 member 11)
- SQSTM1 (sequestosome 1)
- TRIB3 (tribbles pseudokinase 3)
